CYP51A1
Homo sapiens, Harmonizome dataset LINCS L1000 CMAP CRISPR Knockout Consensus Signatures

cytochrome P450, family 51, subfamily A, polypeptide 1. This gene encodes a member of the cytochrome P450 superfamily of enzymes. The cytochrome P450 proteins are monooxygenases which catalyze many reactions involved in drug metabolism and synthesis of cholesterol, steroids and other lipids. This endoplasmic reticulum protein participates in the synthesis of cholesterol by catalyzing the removal of the 14alpha-methyl group from lanosterol. Homologous genes are found in all three eukaryotic phyla, fungi, plants, and animals, suggesting that this is one of the oldest cytochrome P450 genes. Two transcript variants encoding different isoforms have been found for this gene. [provided by RefSeq, Mar 2009] (NCBI Entrez Gene Database, 1595)

Link: https://ncbi.nlm.nih.gov/gene/1595
Set type: gene perturbation
Association: gene-gene associations by differential expression of gene A following perturbation of gene B
Measurement: gene expression by L1000 assay

Increased expression (250):
PROM1, HS2ST1, S100A8, CHI3L1, SLC5A6, PITX3, SCRG1, GABRP, LCN2, CLDN3, ADD3, ENC1, PRUNE2, VCAN, S100A9, FAR2, TMEM158, PDGFRA, PCP4, LYN, CNR1, CLEC11A, GPM6B, PCSK1N, SSBP2,
CYBA, EMX2, PLK1, LGALS1, SRPX, RGS10, CRABP1, SLC39A8, SLC26A2, FOXG1, ASRGL1, SDC2, MMP7, POLR2D, RFC2, AMH, DHFR, CXCL14, IFITM1, TIMM22, CD52, CXCL12, MLF1, SCGB2A1, LY75,
TRPS1, BCL2A1, TUBA1A, ANXA6, RARRES1, NME5, WWTR1, LEFTY1, LMNB1, CFI, FABP7, SLC3A1, PRR7, GSTM3, SFRP1, SRGN, ZNF652, AK4, SNCA, TCTN1, CXCL8, ALDH1A2, PRKAR2B, MAN1C1, NEBL,
PTPRN2, PPP1CB, PAMR1, CTSS, EPCAM, ABHD11, SOX10, CYP1A2, PLIN2, LYVE1, FEZ1, BAMBI, OAT, NT5E, SPA17, PNMA8A, IL13RA2, ITM2A, SPAG16, INSIG1, ZW10, GPM6A, PSD3, ZNF329, TCF7,
SIGIRR, OPHN1, ANXA1, FCGBP, CD59, TREM1, PRAME, HEY1, ZNF264, AKAP7, DPYD, GYPC, GINS2, PCOLCE, PHGDH, S100A4, OLFM4, TYRP1, ACP6, CLC, PLP1, TXNIP, SOSTDC1, LAPTM5, TNFAIP3,
IL10RB, CCNG1, B4GALT6, FHL1, MGP, SDHD, AK5, CD300A, EFHC2, NRIP3, SCD5, AOC1, MFAP3L, IDH2, ENO1, SLC4A4, CRYM, CDC20, NDP, ISOC1, BAX, ZIC1, DDR2, MOXD1, CLIC1,
MMD, PRKD3, NR1D2, PIK3R1, ASCL1, DAB2, TXN, NFAT5, FAM171A1, TRIP13, CXADR, GPSM3, TFPI2, COMMD8, USP14, PRSS21, ERAP2, IFITM2, CYB5R2, MMP12, ZNF274, APOD, NRGN, FBP1, HSDL2,
PLLP, CPM, SYNM, PRPF4, F3, OXCT1, S100A12, SLC2A3, GSTA4, HGSNAT, RAB27A, THYN1, TSPO, GNAL, MAL, DNTT, CPQ, DIPK1A, LCK, PRKACB, PTTG1, DSCC1, ARPC3, FCN1, POLE3,
FJX1, CHRDL1, CD302, SPINK2, KCNJ15, TMEM231, TMEM47, CXCR4, GTPBP8, PELI1, DCUN1D4, NDFIP1, MAP7, PRKACA, HPF1, P2RX5, CLDN10, S100B, ACTG2, PECR, MAGI2, MUC16, POLR2L, ALOX5AP, HACD1,
LOC283683, OGDHL, PIMREG, ADAT1, SNX7, P4HA1, LACTB2, DNPH1, CXCL5, KLRB1, SMARCD2, FXYD5, NQO1, HIP1, EXPH5, PER2, FTO, ARRB2, CFAP20, LY6E, DHRS3, NCALD, GUSBP3, PXMP2, RGS4

Decreased expression (250):
DNAJA3, IFI27, FIS1, CXCL13, DUSP5, ASNS, SLC30A1, HMGCS1, HSPA1A, CA2, KRT17, H2BC12, CXCL9, TBC1D9, GAB2, AKR1B10, JCHAIN, CCND1, DNAJB2, CXCL10, EZR, AMDHD2, RALB, FABP4, ITGA6,
OGT, COL15A1, S100A2, KRT6A, AKAP8L, H2AC6, RBM47, SPRR2B, CD40, CXCL11, KRT14, IRS1, TIMM17B, EPHA2, AKAP9, PLXNC1, CPE, MAN2A1, ATF7IP, LAMB3, RELB, SULT1C2, CD55, WDR7, GADD45A,
BTG2, ODC1, MICAL2, VWF, CYTH1, NOP2, TSPAN8, RGS5, BCAT2, NEAT1, NR4A1, TGM1, BMP2, KRT16, ELL2, TIPARP, OLFML2A, MYO1D, MYO1B, ERBB3, CXCL2, PDGFC, IRS2, KHNYN, AEBP1,
IGHMBP2, EIF5, ZBED2, PPL, GOLGB1, SPRR1B, AIM2, CNN3, STC2, ZBTB35, KLK10, H2BC5, SPTBN1, KRT13, SLC7A5, IGF2R, THBD, IL1RN, PPP1R10, NARS1, PEG10, IGF1R, ARNT2, DEPP1, SPEN,
GPRC5A, ACKR1, SMG7, TNS3, BIK, HSPH1, NXN, TXLNA, DGKD, PNN, PMAIP1, DOCK9, PCDH17, ANKRD10, FUT1, ARG2, NEO1, BST2, RAB38, SLC7A8, TPSAB1, ATP6V1C1, ENTPD1, INSR, PPP4R3A,
TARS1, INHBB, KDM6A, OPN3, TYMP, CAV2, LUM, KRT6B, CFB, FBLN1, NPC1, SH3BP4, GATA6, SPARCL1, H1-2, SERPINB7, INPP4B, CDKN1A, TMPRSS11E, TRIO, PLVAP, AP3D1, TPP2, FOSL2, BRD4,
CD93, SPINK1, TGFBR2, PUM3, HSPA9, RAMP3, CCL19, RHOD, CLU, LRRC15, CCNL2, CLDN1, AKAP17A, RBM39, APOLD1, PILRB, KLC1, TMEM135, SOX11, MARF1, PARP12, PNOC, MTA1, TNFRSF12A, MYC,
IRAK1, IDH3A, SLC39A6, TNFSF10, WARS1, ESF1, GLUL, TCF4, AMOTL2, AP2B1, PRPF3, SPRR1A, SLC39A14, SCEL, KIF1B, EIF4G3, MARCHF8, MALL, SEMA3B, SLC16A1, MMP13, HSPB8, GSTA1, SELP, DDX3X,
ATG101, DDIT3, PLXNB2, PLA2G4A, SLC19A2, BMAL2, LIF, ZBTB17, STIP1, TRIP12, ARHGAP29, TIMM13, ORC1, LOXL1, HECA, SARS1, GOLGA4, RBM5, RHCG, CKM, FSTL3, SIK1, SUSD6, JUNB, CDC34,
FGG, UGCG, PLEKHM2, MTX2, YME1L1, CRCT1, MCL1, OXSR1, MAP4K4, WDR13, PPP1R15A, EIF5B, DNAJC2, ABLIM3, SYNPO, RREB1, ADIRF, RERE, GRWD1, CREB3L2, UPF2, TPD52, CMAHP, YY1AP1, MXRA5
